Organism: Homo sapiens
Source: Enrichr library RNAseq Automatic GEO Signatures Human
Set type: genes differentially expressed between conditions of a GEO RNA-seq study

Up-regulated or higher (250):
AC002398.9, AC004967.7, AC005943.2, AC018755.18, AC245100.1, AD000671.6, ADISSP, AL513122.2, ALKBH7, ALYREF, AMDHD2, ANTKMT, AP1S1, AP2S1, ARHGAP33, ARL8A, ARSA, ATG4D, ATP5MF, AURKAIP1, B3GAT3, BAD, BAHD1, BAX, BBC3,
BOLA2B, BORCS8-MEF2B, BRMS1, CA11, CCDC124, CCDC137, CCDC85B, CCDC86, CDK11A, CDK3, CENPB, CH17-431G21.1, CHCHD1, CIMAP1B, CLASRP, CLTB, COL9A2, COPS9, CORO1B, COX17, CTC-435M10.3, DAPK3, DCAF15, DDRGK1, DMPK,
DPM3, DPP3, DRAP1, DUS3L, DVL1, DXO, DYNC2I2, DYNLL2, DYRK1B, EMC6, ENSA, ERF, ERH, FAM219A, FBRSL1, FBXL15, FBXL19, FKBP2, FLYWCH2, FMC1-LUC7L2, FO538757.1, FOXO4, GADD45GIP1, GGT7, GHDC,
GMEB2, GMPPA, GPATCH3, GRAMD4, H2AJ, H2AX, HCFC1R1, HCG4P11, HCG4P5, HLA-H, HSPBP1, HSPE1-MOB4, IDUA, IFI27L2, IGHJ3P, IGKV2-28, IKBKGP1, INAFM1, INO80B, INO80B-WBP1, INO80E, IRF2BP1, IRF2BPL, IRF3, ISY1-RAB43,
IZUMO4, JOSD2, KCNC3, KCTD13, KCTD17, KIFC2, KLF16, LENG1, LMF2, LMNTD2, LRRC24, LYL1, MAFK, MAGOH, MAP3K10, MBD6, MCRIP1, MIGA2, MIIP, MRGBP, MRPL28, MRPL38, MRPL41, MRPL53, MRPL54,
MZT2B, NACC1, NAGLU, NCAPH2, NCLN, NDUFS6, NFKBIL1, NME1-NME2, NME3, NR1H2, NSMF, OGFR, P2RY11, PBX2, PDAP1, PDF, PET100, PEX14, PEX39, PFDN6, PIAS4, PIH1D1, PNKP, POFUT2, POLR2J,
POLR2L, PPAN, PPP1R12C, PPP1R35, PPP1R8, PRPF19, PRR14, PWWP2B, RAB35, RABEP2, RARA, RASSF7, RAVER1, RBM42, RCC1, RCE1, REEP4, RELL2, RFNG, RING1, RNF126, RP11-196G11.1, RP11-274B21.12, RP11-514P8.6, RP11-611O2.3,
RP11-673C5.1, RP11-777B9.5, RP4-669L17.8, RPP21, RPS10-NUDT3, RPS6KA4, SAMD1, SAP25, SART1, SCAF1, SCAND1, SCRN2, SEC61G, SELENOO, SF3A2, SIRT6, SLC2A4RG, SLC39A7, SOCS3, SOX12, SPATA2L, SPI1, SPINDOC, SREBF1, SSBP4,
ST6GALNAC4, STK16, STMN3, STX16-NPEPL1, TAF15, TAF6, TBCB, TEKTIP1, TEN1, TFPT, THAP7, TMED1, TMEM141, TMEM160, TMEM161A, TMEM265, TMEM86B, TMUB1, TNFSF12, TNK2, TRABD, TRAPPC6A, TRBJ2-2P, TSR3, TZMP1,
UBXN6, USP20, WASHC1, YIPF2, YJU2, YJU2B, ZACN, ZBED10P, ZBTB17, ZBTB22, ZDHHC12, ZDHHC8, ZFPL1, ZGPAT, ZNF408, ZNF428, ZNF513, ZNF580, ZNF593, ZNF710, ZNF768, ZNF784, ZNF787, ZNF865, ZSWIM9

Down-regulated or lower (250):
SLC36A2 CDH18 DNAAF1 RP11-1023L17.2 MOGAT3 LIPG FBXO27 ZP3 CXCR6 HUNK SMAD9 GP2 PTCHD1 TMC5 NLRP12 DUOX1 EMP2 CTTNBP2NL AC083899.1 GHR AC005086.2 ASTN2 ZNF850 PTGES3L MARVELD2
GCNT3 CFAP54 NECTIN4-AS1 COLEC12 ORC6 FAXDC2 AL353898.1 AL365202.1 ARPIN DENND2C C5AR1 STPG4 PSPN ABCC6 PTPN14 SRSF12 ETFBKMT RP11-449H3.3 RSPH3 AC090154.1 AC010287.1 TRIM72 PPP2R3A SEZ6 RP11-51L5.5
SLC24A2 MANSC1 EXPH5 SPATA4 C4orf36 CELA2A ZNF382 ARHGEF26 RNFT2 AC004824.2 RP11-229P13.2 CA5A FBLIM1 GFRAL HSPE1P10 SULT1B1 TAC4 PCSK5 SRGAP1 CYP17A1 OPHN1 RP11-531F16.3 GJC1 SLCO3A1 AC006509.7
AC005086.3 CNKSR3 MORC4 OR7E46P TPTEP1 SPC25 ZNF774 SLC3A1 IGSF6 LINC00674 SLC19A3 ZNF713 RIMS1 CTD-2568A17.1 CYBRD1 IQCC FLJ42102 ETF1P2 CHP2 PNPO ATP5MGL NAV3 ACTR3C CYP20A1 SPN
AL691477.1 CTB-159G17.3 NUPR1 ATP1A4 AL132640.1 RP5-1198O20.5 TSPAN10 PCDHGA8 C6orf132 ZNF556 MYLK DPH6 HP PDE6A TBC1D8B CYP3A43 GALNT15 ZBTB8B PTPN3 AC013474.4 CFAP221 STAR HSPA4L CEACAM5 PARVA
AC093826.1 BNIP3P37 LRMDA FTLP6 NANOG CEP19 ALDH1B1 CSRP2 RPS2P45 AC007041.2 TIPE3 GPR37L1 NBEAL1 ALDH7A1 XYLB ANGPT2 MTND1P9 CFAP251 AMD1P4 PREX2 DOC2A STAP2 RGR SBF2 DCDC1
INGX TLCD2 CYP1A2 CEACAM22P TMEM236 RPLP0P2 ADGRG2 TMEM45A RP11-58E21.1 SIGLEC11 PTGR1 SPIRE2 GSTO2 RP11-454F8.2 FPR1 CASP14 PKD2L2 RP1-34L19.1 YIPF4 MTCO1P25 SLC15A1 CC2D2A AAMDC GTF2IP11 CXCR2
AC007347.1 PDE11A IGHVII-23-1 WDR31 C7 IFT22 MGC2752 MIPOL1 CFHR1 ATP8B1 PLIN5 IGHVII-20-3 C5AR2 FASLG ALDH6A1 SCRG1 CCL16 FCAR CTB-134H23.3 LHFPL5 AC008686.1 RP11-217O12.1 AC004824.1 DAND5 PGA3
FAM227A RP11-153M7.3 LRRC74B CDH1 KLC3 AC009967.3 TBC1D30 SLC19A4P PLLP AC110926.4 AC074019.2 FARP1 SLC35E3 VSTM4 CSF2RA GNRHR2 HEPACAM C6orf141 CFAP263 SPATA21 CLSTN2 CYP27C1 CA14 AC016712.1 TNFRSF9
PXMP4 MATN2 PKD1L2 PIPOX POPDC1 RP11-386I23.1 POU5F2 GEMIN6 CSF3R ADAMTSL3 ADAMTS4 CERCAM TMEM266 IGHVII-30-43 QPRT RFTN2 ITSN1 SULT2B1 RHD CLMP SPDYE8 DACT3 SCUBE3 RP1-296G17.3 GPR82

Gene list: Cd11C Hi Igd Subjects GSE110999 1
Study: GSE110999
